Organism: Homo sapiens
Source: Enrichr library LINCS L1000 Chem Pert
Set type: genes differentially expressed after treatment with a drug or compound
Resource: https://clue.io/

Up-regulated or higher (125):
- AGBL2 (AGBL carboxypeptidase 2)
- AGL (amylo-alpha-1,6-glucosidase and 4-alpha-glucanotransferase)
- AGPAT1 (1-acylglycerol-3-phosphate O-acyltransferase 1)
- AHNAK (AHNAK nucleoprotein)
- AKAP9 (A-kinase anchoring protein 9)
- AKR1C3 (aldo-keto reductase family 1 member C3)
- ALDH3A1 (aldehyde dehydrogenase 3 family member A1)
- ALDH7A1 (aldehyde dehydrogenase 7 family member A1)
- ALMS1 (ALMS1 centrosome and basal body associated protein)
- ANXA11 (annexin A11)
- APBB2 (amyloid beta precursor protein binding family B member 2)
- AQP1 (aquaporin 1 (Colton blood group))
- ARID1A (AT-rich interaction domain 1A)
- ARID5B (AT-rich interaction domain 5B)
- ARL4C (ARF like GTPase 4C)
- ARPC2 (actin related protein 2/3 complex subunit 2)
- ARRB2 (arrestin beta 2)
- ASS1 (argininosuccinate synthase 1)
- ATF1 (activating transcription factor 1)
- ATP6V0A2 (ATPase H+ transporting V0 subunit a2)
- ATXN1 (ataxin 1)
- ATXN10 (ataxin 10)
- BAP1 (BRCA1 associated deubiquitinase 1)
- BCL7C (BAF chromatin remodeling complex subunit BCL7C)
- BEST2 (bestrophin 2)
- C1QA (complement C1q A chain)
- C1QB (complement C1q B chain)
- C6orf120 (chromosome 6 open reading frame 120)
- CACNA1D (calcium voltage-gated channel subunit alpha1 D)
- CAPG (capping actin protein, gelsolin like)
- CARMIL1 (capping protein regulator and myosin 1 linker 1)
- CBX1 (chromobox 1)
- CCND2 (cyclin D2)
- CCT6A (chaperonin containing TCP1 subunit 6A)
- CDC14B (cell division cycle 14B)
- CDC25A (cell division cycle 25A)
- CDC40 (cell division cycle 40)
- CDK10 (cyclin dependent kinase 10)
- CDKN2D (cyclin dependent kinase inhibitor 2D)
- CHCHD7 (coiled-coil-helix-coiled-coil-helix domain containing 7)
- CHRNA2 (cholinergic receptor nicotinic alpha 2 subunit)
- CLDN7 (claudin 7)
- CMPK1 (cytidine/uridine monophosphate kinase 1)
- CNOT4 (CCR4-NOT transcription complex subunit 4)
- COL1A1 (collagen type I alpha 1 chain)
- COPS7B (COP9 signalosome subunit 7B)
- COPS8 (COP9 signalosome subunit 8)
- CREBL2 (cAMP responsive element binding protein like 2)
- CST8 (cystatin 8)
- DAG1 (dystroglycan 1)
- DHRS12 (dehydrogenase/reductase 12)
- DKK3 (dickkopf Wnt signaling pathway inhibitor 3)
- DMWD (DM1 locus, WD repeat containing)
- DNAJC15 (DnaJ heat shock protein family (Hsp40) member C15)
- DNPH1 (2'-deoxynucleoside 5'-phosphate N-hydrolase 1)
- DPT (dermatopontin)
- DPY19L2P2 (DPY19L2 pseudogene 2)
- EMC7 (ER membrane protein complex subunit 7)
- ENDOU (endonuclease, poly(U) specific)
- ENPP1 (ectonucleotide pyrophosphatase/phosphodiesterase 1)
- EPB41L1 (erythrocyte membrane protein band 4.1 like 1)
- EPS8L1 (EPS8 signaling adaptor L1)
- ERG (ETS transcription factor ERG)
- FAM117A (family with sequence similarity 117 member A)
- FAM50B (family with sequence similarity 50 member B)
- FBXO24 (F-box protein 24)
- FMO2 (flavin containing dimethylaniline monoxygenase 2)
- FRMPD1 (FERM and PDZ domain containing 1)
- FSHB (follicle stimulating hormone subunit beta)
- GAR1 (GAR1 ribonucleoprotein)
- GHR (growth hormone receptor)
- GNAS (GNAS complex locus)
- GOLGA1 (golgin A1)
- GSC2 (goosecoid homeobox 2)
- GSTA4 (glutathione S-transferase alpha 4)
- HADHA (hydroxyacyl-CoA dehydrogenase trifunctional multienzyme complex subunit alpha)
- HDGFL3 (HDGF like 3)
- HLA-DRA (major histocompatibility complex, class II, DR alpha)
- HMGXB4 (HMG-box containing 4)
- HNRNPH3 (heterogeneous nuclear ribonucleoprotein H3)
- HSPH1 (heat shock protein family H (Hsp110) member 1)
- IGHM (immunoglobulin heavy constant mu)
- IPO13 (importin 13)
- IQGAP1 (IQ motif containing GTPase activating protein 1)
- KCNQ1 (potassium voltage-gated channel subfamily Q member 1)
- KDM6A (lysine demethylase 6A)
- KNOP1 (lysine rich nucleolar protein 1)
- MDN1 (midasin AAA ATPase 1)
- MELK (maternal embryonic leucine zipper kinase)
- MIF (macrophage migration inhibitory factor)
- MINDY1 (MINDY lysine 48 deubiquitinase 1)
- MLN (motilin)
- MTF2 (metal response element binding transcription factor 2)
- NFIB (nuclear factor I B)
- NFKB2 (nuclear factor kappa B subunit 2)
- NSUN5P1 (NSUN5 pseudogene 1)
- NSUN6 (NOP2/Sun RNA methyltransferase 6)
- NUBP2 (NUBP iron-sulfur cluster assembly factor 2, cytosolic)
- NUDCD3 (NudC domain containing 3)
- PAX8 (paired box 8)
- PEA15 (proliferation and apoptosis adaptor protein 15)
- PHKB (phosphorylase kinase regulatory subunit beta)
- PLEKHH3 (pleckstrin homology, MyTH4 and FERM domain containing H3)
- PNP (purine nucleoside phosphorylase)
- PON1 (paraoxonase 1)
- PPP1R3D (protein phosphatase 1 regulatory subunit 3D)
- PPP2R5D (protein phosphatase 2 regulatory subunit B'delta)
- PPP6R1 (protein phosphatase 6 regulatory subunit 1)
- PROS1 (protein S)
- PTK2B (protein tyrosine kinase 2 beta)
- RAB3GAP2 (RAB3 GTPase activating non-catalytic protein subunit 2)
- RASA1 (RAS p21 protein activator 1)
- RETREG2 (reticulophagy regulator family member 2)
- SLC25A4 (solute carrier family 25 member 4)
- SLC35F6 (solute carrier family 35 member F6)
- SMC1A (structural maintenance of chromosomes 1A)
- STAMBP (STAM binding protein)
- STUM (stum, mechanosensory transduction mediator homolog)
- TAF7L (TATA-box binding protein associated factor 7 like)
- TMEM230 (transmembrane protein 230)
- TMEM97 (transmembrane protein 97)
- TNFRSF4 (TNF receptor superfamily member 4)
- WWC2 (WW and C2 domain containing 2)
- ZNF586 (zinc finger protein 586)
- ZNF862 (zinc finger protein 862)

Down-regulated or lower (178):
BRD3OS, DICER1, PRKAR1B, BBX, ANKRD12, FASTKD1, GABPA, BFAR, ATXN2, CYP1A1, ADRB3, CRYZ, CR2, DHDDS, COX7C, BPHL, DGCR6L, DPYSL4, IL1A, OGT, DLG1, EIF3M, CPA2, CHD7, CD247,
BAD, NRXN1, ARHGAP25, CHN2, DFFB, DCK, PSTPIP1, JPT2, LINC01565, REG1CP, HBB, EPRS1, EIF5B, ATP6V0E1, SLF2, PPAN, CD24, APC2, CD7, AK2, OR1A2, HAX1, BUB1, APOBEC3G, BCR,
RECK, NRTN, SH3BP5, BRCA2, PREPL, DLEC1, CCZ1, ADAMTS8, BLCAP, IGFBP1, APOBEC3A, ANK1, HLA-DMA, KNL1, MFSD1, NTRK2, ITPR3, MYL9, NR4A3, PDZK1, CDH10, EPS15, NCK2, GFAP, BRAP,
ATP6V1E1, MEP1A, MNAT1, IDUA, BRD4, C6orf62, ATF4, HOXA6, TBC1D16, COA1, ASGR2, CDC14A, AGXT, PMM2, BABAM2, CYTH1, CDC14B, HPCAL4, CD81, FAM53B, USP14, ATRAID, BHLHE40, ALG12, CLN3,
APOC4, ALX3, H3C11, ANP32A, EIF4G1, POLD4, MINAR1, GJB5, IFNA14, GNAT1, PPP1CA, ZC2HC1C, ADD3, TOP2A, AASDHPPT, ALOX5AP, ARF6, HDAC6, VENTXP1, ICAM3, TUBB6, CTSE, DUSP4, CEP43, AKT3,
ATXN3, NR0B2, CCNC, ASGR1, DNAJC6, ARL3, TOX4, STAT5B, ATMIN, CFLAR, NRF1, NR0B1, OXSM, IQGAP1, CD52, ID3, ACVR1, EPHB1, PPP2R5D, MMP1, EP300, CLTB, CHRNG, AURKA, IFT81,
NAV2, CA4, TIMM17B, ANKRD2, RNMT, ILK, CD40, ARL4A, PTGDR, TBC1D1, RITA1, GLRX5, NPRL2, CASKIN2, ZNF10, FRMPD4, APRT, GLOD4, ARHGAP26, NUP133, ELP1, AP3S2, EBP, PAK4, BBS10,
COPS2, NRSN2, BMP3

Set: CPC018 ASC 24H-trichostatin a-10.0
